CA-68-TC79_0.1uM
Homo sapiens, Harmonizome dataset NIBR DRUG-seq U2OS MoA Box Gene Expression Profiles

Dose=0.1uM, Quinidine, P-Glycoprotein (MDR-1) Inhibitors;Sodium channel inhibitor targeting CYP2D6, CYP3A4, ABCB1, SCN1A, SCN2A (Novartis, 441074)

Link: https://pubchem.ncbi.nlm.nih.gov/compound/441074
Set type: drug perturbation
Association: gene-drug perturbation associations by differential expression of gene following drug perturbation
Measurement: gene expression by RNA-seq

Increased expression (53):
- HSP90AB1 (heat shock protein 90 alpha family class B member 1)
- COPZ1 (coat protein complex I subunit zeta 1)
- DTYMK (deoxythymidylate kinase)
- ARHGEF39 (Rho guanine nucleotide exchange factor 39)
- CSNK2B (casein kinase 2 beta)
- CCNI (cyclin I)
- PFN1 (profilin 1)
- BUD31 (BUD31 spliceosome associated protein)
- TAGLN (transgelin)
- GAPDH (glyceraldehyde-3-phosphate dehydrogenase)
- NOP10 (NOP10 ribonucleoprotein)
- UBC (ubiquitin C)
- SNRPB (small nuclear ribonucleoprotein polypeptides B and B1)
- VAPA (VAMP associated protein A)
- NOC4L (nucleolar complex associated 4 homolog)
- PSMB6 (proteasome 20S subunit beta 6)
- RHOG (ras homolog family member G)
- NXT1 (nuclear transport factor 2 like export factor 1)
- RPL31 (ribosomal protein L31)
- PGP (phosphoglycolate phosphatase)
- AHCYL1 (adenosylhomocysteinase like 1)
- RPS10-NUDT3 (RPS10-NUDT3 readthrough)
- SRRT (serrate, RNA effector molecule)
- MYL2 (myosin light chain 2)
- ATOX1 (antioxidant 1 copper chaperone)
- PPDPF (pancreatic progenitor cell differentiation and proliferation factor)
- EIF6 (eukaryotic translation initiation factor 6)
- ZNF740 (zinc finger protein 740)
- PELP1 (proline, glutamate and leucine rich protein 1)
- NDUFB10 (NADH:ubiquinone oxidoreductase subunit B10)
- MICALL2 (MICAL like 2)
- POLR2M (RNA polymerase II subunit M)
- MORF4L2 (mortality factor 4 like 2)
- TUBB (tubulin beta class I)
- SNRPA (small nuclear ribonucleoprotein polypeptide A)
- EIF5AL1 (eukaryotic translation initiation factor 5A like 1)
- PKIG (cAMP-dependent protein kinase inhibitor gamma)
- HMGA1 (high mobility group AT-hook 1)
- TINAGL1 (tubulointerstitial nephritis antigen like 1)
- UBE2C (ubiquitin conjugating enzyme E2 C)
- TBC1D1 (TBC1 domain family member 1)
- MYL6 (myosin light chain 6)
- BLVRB (biliverdin reductase B)
- CD81 (CD81 molecule)
- BOP1 (BOP1 ribosomal biogenesis factor)
- CPA4 (carboxypeptidase A4)
- RIPOR1 (RHO family interacting cell polarization regulator 1)
- RPS5 (ribosomal protein S5)
- RPL37A (ribosomal protein L37a)
- BCAR1 (BCAR1 scaffold protein, Cas family member)
- NDUFA11 (NADH:ubiquinone oxidoreductase subunit A11)
- POLR2E (RNA polymerase II, I and III subunit E)
- TMEM238 (transmembrane protein 238)

Decreased expression (79):
- DHRS2 (dehydrogenase/reductase 2)
- ARPC1A (actin related protein 2/3 complex subunit 1A)
- NME1-NME2 (NME1-NME2 readthrough)
- RPS20 (ribosomal protein S20)
- PCF11 (PCF11 cleavage and polyadenylation factor subunit)
- SRSF9 (serine and arginine rich splicing factor 9)
- ATP6AP1 (ATPase H+ transporting accessory protein 1)
- COX7A2 (cytochrome c oxidase subunit 7A2)
- HYLS1 (HYLS1 centriolar and ciliogenesis associated)
- UXT (ubiquitously expressed prefoldin like chaperone)
- RPL4 (ribosomal protein L4)
- VPS26A (VPS26 retromer complex component A)
- DNAJA2 (DnaJ heat shock protein family (Hsp40) member A2)
- CHCHD1 (coiled-coil-helix-coiled-coil-helix domain containing 1)
- ID1 (inhibitor of DNA binding 1)
- ATP5MG (ATP synthase membrane subunit g)
- BROX (BRO1 domain and CAAX motif containing)
- EIF1 (eukaryotic translation initiation factor 1)
- CHCHD2 (coiled-coil-helix-coiled-coil-helix domain containing 2)
- MRPL13 (mitochondrial ribosomal protein L13)
- PLOD3 (procollagen-lysine,2-oxoglutarate 5-dioxygenase 3)
- BTBD10 (BTB domain containing 10)
- RPS12 (ribosomal protein S12)
- ZNF771 (zinc finger protein 771)
- RPS17 (ribosomal protein S17)
- MAPK1IP1L (mitogen-activated protein kinase 1 interacting protein 1 like)
- ZSCAN25 (zinc finger and SCAN domain containing 25)
- DPCD (deleted in primary ciliary dyskinesia homolog (mouse))
- ZFYVE26 (zinc finger FYVE-type containing 26)
- EIF4G2 (eukaryotic translation initiation factor 4 gamma 2)
- TMEM80 (transmembrane protein 80)
- SIVA1 (SIVA1 apoptosis inducing factor)
- LAMTOR5 (late endosomal/lysosomal adaptor, MAPK and MTOR activator 5)
- TPI1 (triosephosphate isomerase 1)
- COG1 (component of oligomeric golgi complex 1)
- FAM219A (family with sequence similarity 219 member A)
- RPL12 (ribosomal protein L12)
- EP400 (E1A binding protein p400)
- CRADD (CARD and death domain containing adaptor protein)
- CCDC167 (coiled-coil domain containing 167)
- PDIA4 (protein disulfide isomerase family A member 4)
- LYRM4 (LYR motif containing 4)
- RPL30 (ribosomal protein L30)
- FAM20C (FAM20C golgi associated secretory pathway kinase)
- PXMP2 (peroxisomal membrane protein 2)
- RPL11 (ribosomal protein L11)
- UBAP2 (ubiquitin associated protein 2)
- TIMM8B (translocase of inner mitochondrial membrane 8 homolog B)
- NENF (neudesin neurotrophic factor)
- JTB (jumping translocation breakpoint)
- FBXO5 (F-box protein 5)
- CAPRIN1 (cell cycle associated protein 1)
- SRPK1 (SRSF protein kinase 1)
- SPPL2A (signal peptide peptidase like 2A)
- DYNLL1 (dynein light chain LC8-type 1)
- SSRP1 (structure specific recognition protein 1)
- RPS6 (ribosomal protein S6)
- EEF1D (eukaryotic translation elongation factor 1 delta)
- MLLT10 (MLLT10 histone lysine methyltransferase DOT1L cofactor)
- KRT10 (keratin 10)
- RPS4X (ribosomal protein S4 X-linked)
- RPL34 (ribosomal protein L34)
- TOR2A (torsin family 2 member A)
- CNNM3 (cyclin and CBS domain divalent metal cation transport mediator 3)
- PPM1A (protein phosphatase, Mg2+/Mn2+ dependent 1A)
- TPT1 (tumor protein, translationally-controlled 1)
- TIMM8A (translocase of inner mitochondrial membrane 8A)
- BAG5 (BAG cochaperone 5)
- DEPDC5 (DEP domain containing 5, GATOR1 subcomplex subunit)
- XRCC6 (X-ray repair cross complementing 6)
- TLCD3A (TLC domain containing 3A)
- TTF2 (transcription termination factor 2)
- FADD (Fas associated via death domain)
- PMM1 (phosphomannomutase 1)
- GNL3 (G protein nucleolar 3)
- PTDSS1 (phosphatidylserine synthase 1)
- NBEAL1 (neurobeachin like 1)
- KLK6 (kallikrein related peptidase 6)
- SUMO2 (small ubiquitin like modifier 2)
